# ZNF484

Organism: Homo sapiens
Source: CM4AI KOLF21J CRISPRi Gene Perturbation Atlas, Harmonizome

Up-regulated genes (255):
ABCG4, ABHD18, ACAD11, ACSM5, ADAD2, ADAMTSL5, ADI1, AGAP5, AGAP9, ANKRD23, APOBEC4, ARL13A, ARRDC5, ASB9, ASPA, BABAM2, BEST3, BHLHA15, BRDT, BSX, BTNL2, C10orf105, C9orf152, CA6, CA9,
CAMKV, CAPS, CARD18, CASQ1, CBY2, CCDC13, CCDC27, CCNT1, CDCP2, CDHR5, CERKL, CFAP126, CFAP206, CFAP65, CFHR4, CHAT, CHIT1, CHRNA6, CHST7, CLCA1, CLEC18A, CLIC5, CMTM5, CNTF, COPA,
COQ8A, COXFA4L3, CRX, CRYBA1, CSMD3, CST11, CTDSPL, CXCL13, CYP4A22, DAPK3, DCSTAMP, DCT, DHODH, DLL4, DMAP1, DNAAF9, DPH3, ECE1, ELAVL4, ELOVL3, ESAM, F2, FAF1, FAM177B, FBXL5,
FBXO31, FCER1A, FIMP1, FITM1, FKBP4, FOXC1, FRK, GABPA, GALNT11, GALNT5, GBP3, GEMIN8, GIMAP4, GIPR, GJB7, GLIPR1, GOLGA8T, GOT1L1, GSTA3, GTF2H3, H1-6, HAMP, HBZ, HCRTR2, HSPB6,
HTR1B, IDH3G, IDI2, IL13RA2, IL17REL, IL31RA, IL36B, IL36R, KAZALD1, KCNA2, KCNA6, KCNK15, KIAA0753, KLF8, KNG1, KRT15, L3MBTL2, LCN12, LGALS14, LIMD2, LRFN3, LRIT1, LRRC15, LRRC31, LRRN4CL,
LY6H, LYNX1, MAEL, MAGEA12, MAL, MAMLD1, MAP3K13, MAP3K19, MB21D2, MC5R, MCHR2, MED21, MISP, MMRN1, MPO, MPPED1, MPPED2, MRPL46, MS4A5, MUC7, MYBPC2, MYO16, NAALADL1, NAT16, NBPF14,
NDUFA6, NEXMIF, NKX6-3, NMUR1, NOD2, NPHS2, NR2F1, NXNL1, OR10AG1, OR4K1, OR51Q1, OR5P3, OTOP1, PACSIN1, PASD1, PBOV1, PCDHA2, PCDHB10, PCDHB11, PDC, PDHX, PDK4, PLEKHB1, PMP22, PNLDC1,
POU2AF3, POU4F1, PPA2, PRDM13, PRG4, PRR29, PRSS33, PTGDR, PTX3, RAD9B, REELD1, REEP5, RIMS1, RNF13, RPP14, RSPH10B, RXFP1, S100P, SAA2, SCARA5, SERPINC1, SHE, SI, SIKE1, SKOR2,
SLC23A3, SLC25A52, SLC38A3, SLC9A3, SMC5, SMR3B, SNX12, SOX30, SPATA16, SPATA22, SPATA7, SPHK1, SSH3, STARD6, STKLD1, STYXL2, SYNE3, TAF9B, TAS1R2, TBC1D3I, THEM5, THEMIS, TK2, TLR3, TMEM100,
TMEM132D, TMEM238L, TMIGD1, TMPPE, TMT1B, TNFSF4, TPPP3, TPRN, TTLL2, TYR, UCP1, UPK3B, VCP, VPS51, VWA3B, VWA7, VWC2L, WDR46, WDR93, WNT3A, XRCC5, YIPF7, ZFP36, ZFYVE19, ZIM2,
ZNF410, ZNF420, ZNF492, ZNF561, ZNF705D
